Organism: Homo sapiens
Source: Enrichr library LINCS L1000 Chem Pert
Set type: genes differentially expressed after treatment with a drug or compound
Resource: https://clue.io/

Up-regulated or higher (65):
SOD2, SYNE2, ADH1B, HMOX1, CBLB, AMIGO2, ENC1, DUSP6, CFD, DCN, ARID5B, EGFR, TRIM2, SFRP1, SPARCL1, CXCL12, RELN, IGF1, PTN, CARHSP1, EPS8, LDLR, C7, SAT1, GPX3,
CHRDL1, FHL1, EIF1AY, OLFM1, TSC22D3, AMDHD2, TMT1A, TFPI, RPS4Y1, HMGCS1, TAGLN, TGFBR2, CFH, EEF1A2, C1S, TGFBR3, GLUL, HBP1, BTG1, DDX3Y, STX1A, ERBB3, MGP, RND3, MFAP5,
GPX4, SERPINA3, CHIC2, GULP1, ENPP2, CCNG2, SELENOP, PAPSS2, ACTG2, MYH11, IGF1R, TXNIP, INSIG1, HERPUD1, GPC3

Down-regulated or lower (41):
S100A8, ITGA6, CA12, PLAUR, CCND2, SERPINB3, LEF1, MN1, PHLDA1, FCGBP, HES1, WT1, KLK11, SPP1, ECM1, XIST, IL1B, MAT2A, ODC1, RRS1, GUCY1A1, SPRR1A, IFI16, CEACAM6, S100A2,
CEBPZ, NOP16, KLK12, PODXL, PFKP, FOSL1, LGALS3BP, MMP9, TFF3, TMEM45A, LAMP3, IFITM1, IMPA2, ACSM3, TMEM158, SERPINE1

Gene set: LJP006 MCF10A 3H-MK-2206-10
